Fedratinib (hydrochloride hydrate)_SW1417
Homo sapiens, Harmonizome dataset Tahoe Therapeutics Tahoe 100M Perturbation Atlas

Fedratinib (hydrochloride hydrate) perturbation in SW1417 cell line (Tahoe Therapeutics)

Set type: drug perturbation
Association: gene-drug perturbation associations by differential expression of gene following drug perturbation
Measurement: gene expression by RNA-seq

Increased expression (100):
- PABPC1 (poly(A) binding protein cytoplasmic 1)
- SDC4 (syndecan 4)
- SEMA3B (semaphorin 3B)
- PTMA (prothymosin alpha)
- PPP1R15A (protein phosphatase 1 regulatory subunit 15A)
- ACTG1 (actin gamma 1)
- GOLGA4 (golgin A4)
- CCNL1 (cyclin L1)
- EIF3A (eukaryotic translation initiation factor 3 subunit A)
- KMT2E (lysine methyltransferase 2E (inactive))
- SLC2A3 (solute carrier family 2 member 3)
- BZW1 (basic leucine zipper and W2 domains 1)
- GFPT1 (glutamine--fructose-6-phosphate transaminase 1)
- HNRNPA1 (heterogeneous nuclear ribonucleoprotein A1)
- DSPP (dentin sialophosphoprotein)
- ELF3 (E74 like ETS transcription factor 3)
- KRT8 (keratin 8)
- FXR1 (FMR1 autosomal homolog 1)
- NPM1 (nucleophosmin 1)
- CLIP2 (CAP-Gly domain containing linker protein 2)
- BHLHE40 (basic helix-loop-helix family member e40)
- EPS8 (EGFR pathway substrate 8, signaling adaptor)
- MKLN1 (muskelin 1)
- TRA2A (transformer 2 alpha homolog)
- SPAG9 (sperm associated antigen 9)
- TTC3 (tetratricopeptide repeat domain 3)
- GADD45B (growth arrest and DNA damage inducible beta)
- SF3B1 (splicing factor 3b subunit 1)
- RPS6 (ribosomal protein S6)
- KPNB1 (karyopherin subunit beta 1)
- MYL6 (myosin light chain 6)
- ANXA1 (annexin A1)
- FNBP1L (formin binding protein 1 like)
- COPB1 (coat protein complex I subunit beta 1)
- KRT18 (keratin 18)
- GOLGA2 (golgin A2)
- RPL35A (ribosomal protein L35a)
- TSC22D2 (TSC22 domain family member 2)
- TMF1 (TATA element modulatory factor 1)
- DDIT4 (DNA damage inducible transcript 4)
- RAB1A (RAB1A, member RAS oncogene family)
- ARRDC3 (arrestin domain containing 3)
- EIF1 (eukaryotic translation initiation factor 1)
- RAB18 (RAB18, member RAS oncogene family)
- HELZ (helicase with zinc finger)
- ARID4B (AT-rich interaction domain 4B)
- HERPUD1 (homocysteine inducible ER protein with ubiquitin like domain 1)
- RAB6A (RAB6A, member RAS oncogene family)
- TPM3 (tropomyosin 3)
- INSIG1 (insulin induced gene 1)
- USP3 (ubiquitin specific peptidase 3)
- KDM2A (lysine demethylase 2A)
- EIF4G2 (eukaryotic translation initiation factor 4 gamma 2)
- RBM39 (RNA binding motif protein 39)
- B2M (beta-2-microglobulin)
- HMGB2 (high mobility group box 2)
- TUFT1 (tuftelin 1)
- RNMT (RNA guanine-7 methyltransferase)
- YWHAQ (tyrosine 3-monooxygenase/tryptophan 5-monooxygenase activation protein theta)
- RPRD2 (regulation of nuclear pre-mRNA domain containing 2)
- CNNM4 (cyclin and CBS domain divalent metal cation transport mediator 4)
- PATL1 (PAT1 homolog 1, processing body mRNA decay factor)
- DDIT3 (DNA damage inducible transcript 3)
- FBXO11 (F-box protein 11)
- HSP90B1 (heat shock protein 90 beta family member 1)
- FAM91A1 (family with sequence similarity 91 member A1)
- POTEF (POTE ankyrin domain family member F)
- RAD23B (RAD23 nucleotide excision repair protein B)
- NAP1L4 (nucleosome assembly protein 1 like 4)
- UBE2D3 (ubiquitin conjugating enzyme E2 D3)
- KRT20 (keratin 20)
- BAIAP2L1 (BAR/IMD domain containing adaptor protein 2 like 1)
- SRP54 (signal recognition particle 54)
- TPR (translocated promoter region, nuclear basket protein)
- SUCO (SUN domain containing ossification factor)
- MXD1 (MAX dimerization protein 1)
- CDA (cytidine deaminase)
- SEC23A (SEC23 homolog A, COPII component)
- EIF4A2 (eukaryotic translation initiation factor 4A2)
- RTN3 (reticulon 3)
- RLF (RLF zinc finger)
- GTF2IRD1 (GTF2I repeat domain containing 1)
- MTMR3 (myotubularin related protein 3)
- ARF1 (ARF GTPase 1)
- ID2 (inhibitor of DNA binding 2)
- BTAF1 (B-TFIID TATA-box binding protein associated factor 1)
- RYK (receptor like tyrosine kinase)
- MAPRE1 (microtubule associated protein RP/EB family member 1)
- RAB14 (RAB14, member RAS oncogene family)
- RIOK3 (RIO kinase 3)
- UBE2C (ubiquitin conjugating enzyme E2 C)
- RBM5 (RNA binding motif protein 5)
- GDF15 (growth differentiation factor 15)
- MAFF (MAF bZIP transcription factor F)
- HMGCS1 (3-hydroxy-3-methylglutaryl-CoA synthase 1)
- MORF4L1 (mortality factor 4 like 1)
- SREK1 (splicing regulatory glutamic acid and lysine rich protein 1)
- NCOA3 (nuclear receptor coactivator 3)
- CASC3 (CASC3 exon junction complex subunit)
- MINDY2 (MINDY lysine 48 deubiquitinase 2)

Decreased expression (100):
TMSB10, UBC, RPS27A, GAPDH, BCL2L1, MAML2, STAT1, DCBLD2, AHNAK, PERP, ZMYND8, CTNNB1, IMMP2L, EPCAM, EEF2, PKM, NFAT5, CDC42BPA, CTNND1, NCEH1, SDK1, S100A10, ZBTB20, CTNNA1, SMURF2,
SP100, RPS24, B4GALT5, RPL31, MX2, PLSCR1, CCND1, EIF2AK2, ROCK2, ADNP, AGAP1, NEBL, ZNFX1, PTPRN2, FLNA, RPS21, RPS5, RPL23, PARP14, EXOC4, FAT1, MED13L, FTL, TXNIP, ANXA2,
RIGI, IFI6, VMP1, PRELID2, TMEM123, PMEPA1, CALM2, ETV6, PCLO, HNRNPA2B1, JMJD1C, DLG1, PARD3B, EGR1, RNF43, ASAP1, CADPS, ARID1B, RNF213, IER3, CSNK1A1, H1-0, CST3, SMYD3, ACTN4,
IFITM1, ARL6IP1, BBX, PATJ, EHBP1, SPDYA, RPS11, JUN, HSPA5, RPS15, NRP1, ITGA6, ANO1, ITGB1, DIAPH2, RPL12, NR6A1, TEAD1, CEMIP, IFIH1, NKD1, VCL, CALM1, RPL28, OSBPL10
